CPC014 VCAP 24H-sl-231-10.0
Homo sapiens, Enrichr library LINCS L1000 Chem Pert

Set type: genes differentially expressed after treatment with a drug or compound
Resource: https://clue.io/

Up-regulated or higher (31):
ARHGAP28, ASAP2, BFSP1, CALU, CEP72, CRTAP, DTNA, EXT1, FOXC2, HAVCR1, HTR3A, IFNA14, IFNW1, ITPR1, KCNJ1, KCNJ12, LDAH, LSM14A, PCLAF, PIGH, PRKCI, PSORS1C2, RB1, RENBP, SRCAP,
SYTL2, TALDO1, TANC2, TBC1D1, TCP10L, TM9SF1

Down-regulated or lower (24):
- CCDC85B (coiled-coil domain containing 85B)
- ALDH6A1 (aldehyde dehydrogenase 6 family member A1)
- CORO1A (coronin 1A)
- APBA1 (amyloid beta precursor protein binding family A member 1)
- C1orf35 (chromosome 1 open reading frame 35)
- BRCA2 (BRCA2 DNA repair associated)
- ABHD2 (abhydrolase domain containing 2, acylglycerol lipase)
- ACSBG1 (acyl-CoA synthetase bubblegum family member 1)
- PROS1 (protein S)
- ASGR2 (asialoglycoprotein receptor 2)
- CD164 (CD164 molecule)
- RAB27A (RAB27A, member RAS oncogene family)
- DLK2 (delta like non-canonical Notch ligand 2)
- DENR (density regulated re-initiation and release factor)
- APOC4 (apolipoprotein C4)
- SEC61A2 (SEC61 translocon subunit alpha 2)
- CPN2 (carboxypeptidase N subunit 2)
- BMP10 (bone morphogenetic protein 10)
- CGREF1 (cell growth regulator with EF-hand domain 1)
- EIF3G (eukaryotic translation initiation factor 3 subunit G)
- BAZ2A (bromodomain adjacent to zinc finger domain 2A)
- CHD3 (chromodomain helicase DNA binding protein 3)
- GPER1 (G protein-coupled estrogen receptor 1)
- ASB4 (ankyrin repeat and SOCS box containing 4)
